Organism: Homo sapiens
Source: Enrichr library LINCS L1000 Chem Pert Consensus Sigs
Set type: genes differentially expressed after treatment with a drug or compound
Resource: https://maayanlab.cloud/sigcom-lincs/#/Download

Up-regulated or higher (245):
APOC2, ARHGAP26, MREG, LAMP3, KCTD12, SLC6A14, TMPRSS11D, COBL, SNCAIP, CSTA, ANXA5, KDM5D, CALML4, CHL1, BASP1, PCLAF, PTEN, NKX3-1, CDKN2C, CX3CL1, NUDT11, UQCC1, TNFAIP3, ACKR3, METRN,
KCNJ2, LTF, S100A7, MRPS16, RAPGEF5, ENTPD1, STEAP1, TNFSF10, ITGB1BP1, SLC17A9, CEACAM5, ATP5MC3, SMCO4, CENPU, CFDP1, EFNB2, ZBTB38, DEFB4A, SERPINB1, PLSCR4, GINS2, BHLHE41, RPL26L1, TGFBI, HNMT,
TAF9, DIO2, LY86, SAR1B, NCK1, TMEM100, MUC5B, PSMB9, BTG1, DNAJB6, GRIA2, PTPRN2, MMP12, ACTA2, GOLT1B, SERPINA5, DLG5, CXCL8, DEFB1, TXNDC15, NQO1, NTRK2, IGFBP4, XBP1, CHMP4A,
NPTX1, S100P, ATXN1, SLPI, COG7, FKBP11, EPHB2, BEX1, CXCL13, SPP1, CEP57, COPS2, MT1F, IL6, CLDN10, KCND3, MSX1, NAMPT, COMT, AGT, CDH2, COX7B, GBP1, TESMIN, GEM,
PTPRD, TCIM, MAL, MNDA, PLSCR1, PBK, CKS2, LDB2, CARHSP1, SPRY2, PCDH9, CCDC6, AUTS2, CCT2, TFF3, FGG, PPIF, ATF3, THAP11, SERPINA3, SRGN, GOLM1, HLA-F, GPX1, HSPA4,
DENND2D, CDC25A, LMO4, ACADM, SERPINA1, BATF3, KLK6, CD86, TMEM268, SERPINB4, ALDH1A2, LAPTM5, IL1RN, ENOPH1, LYPD1, FGF13, ANO1, RXYLT1, RPL26, SPRR2B, BCL2L14, RELN, SPRY1, CRNN, FXYD3,
PSMB8, CST3, CDKN2A, SSBP2, MYCN, LY75, IDO1, CXCL2, FABP5, PI3, CPE, DRC9, PRPF4, CXCL1, TIMM9, HAT1, MYB, HBB, SAP30, BCL11A, UQCRH, SOX9, GABRP, PLPBP, HLA-B,
IARS2, CXCL10, LYN, BAG1, PRPS2, OLFM1, NEBL, CMTM6, NDUFB5, SPINK2, MT1E, MMP3, MRPS33, CHI3L2, CEACAM6, KHDRBS3, RPS4Y1, TUBB2A, SNAP25, PSMB7, CEP55, LGALS3, EIF1AY, TM4SF1, ALDH3A1,
ADH5, CCNA1, STC2, S100A9, CRIP1, KDELR3, SLC7A7, SPINK5, SLC5A6, RTP4, DPYSL2, TGM2, PLAC8, CAMLG, CNR1, FOXF1, ARPC3, ARMCX6, ALDH2, HOPX, CHI3L1, ERG, DLK1, POLE2, GALNT6,
SAT1, G0S2, PIPOX, ALOX5, IL17RB, BIRC3, COMMD10, HSPA4L, GMFG, GNE, NDUFA6, CLU, PLPP3, RHCG, NRN1, SERPINB3, KYNU, TMEM14A, GPR37, NDUFB1

Down-regulated or lower (243):
ABCA8 ACTA1 ACTN4 ADAM10 ADAT1 ADH1B ADIPOQ AHNAK AHNAK2 AKR1B1 ALOX15B AMMECR1 AMPD1 ANGPTL4 ANKRD11 ANXA4 APOD APPL2 ARAP1 ATG2A B4GALT3 BACE2 BMP4 BTBD3 C2CD5
CALML5 CAPN1 CAPRIN2 CAV1 CCL18 CCN3 CD36 CDC20 CFH CLC COL10A1 COL17A1 CSNK1D CTDSPL CTSK CTSS CTSZ DAPK1 DCAF6 DDAH1 DDX3X DEGS1 DENND1B DEPTOR DGCR8
DGKA DGKZ DHCR7 DHRS2 DNM1L DSP ELK3 ENAH EPCAM EPS8L2 ERAP2 ERBB2 ERBB3 EXT1 F13A1 F2RL1 FADS2 FASN FBN2 FBXO11 FDPS FGF9 FKBP9 FLNB FST
FTH1 G6PD GAS6 GCG GCLC GNAI1 GPC1 GPER1 GPNMB GREM1 HAUS3 HMGCS1 HOMER3 HOXC10 HSD17B2 HUWE1 IFITM3 IGFBP6 IKZF1 IL10RA IL6R INAVA INHBA INPP4A INPP4B
INPPL1 IPO13 ITGA3 ITGA6 ITGB4 JCHAIN JMJD6 JUND JUP KLF5 KLF6 KLHL41 KLK5 KRT7 KRT8 LAPTM4B LBP LMNA LPIN1 LRRC15 LRRC17 LSM5 LSS LUZP1 MAEA
MAN1C1 MAN2A1 MAST2 MCOLN1 MFAP2 MFAP5 MICAL2 MLXIP MN1 MSL1 MTA1 MUC1 MYL1 NBPF10 NCOA2 NIT1 NLRP2 NOTCH1 NOTCH2NLA NR4A2 NVL OBSL1 OLFML2B PACSIN3 PAPSS2
PCGF3 PDGFC PDGFRL PEX11A PGGHG PGRMC2 PHLDA2 PIEZO2 PIK3CA PKP2 PLAAT3 PLD3 PLEC PLEKHA1 PLS1 PLTP PPP1R13L PPP1R14B PPP1R1A PRAME PRG2 PRKAR2B PRKCH PRPF3 PTGS2
PTK7 PXN QPCT QSOX1 RAB11FIP2 RELB RERE RHOD RNF128 RNF144A RRS1 RTN2 SC5D SCNN1A SCPEP1 SCUBE2 SDC1 SEMA3C SFRP4 SH3BGRL3 SHC1 SIK1 SKAP2 SLC38A1 SLC38A2
SLC6A8 SLC7A5 SMC1A SMPD1 SOCS2 SPINK1 SPINT2 SPON2 SST STAT6 STK10 STK26 STUB1 SVIL TAX1BP3 TCF7L1 TERF1 TES TGFB1 TGFBR3 THBS2 TM7SF2 TMT1A TNFRSF12A TNFRSF1A
TNNC1 TNNC2 TNNI2 TSPAN4 TSPYL5 TTC39A TUBA1A TUFT1 UBA1 UGDH UXS1 VAT1 VNN1 WASF1 WDR26 WTAP ZBED5 ZNF586

Set: Amrinone
